Organism: Homo sapiens
Source: Enrichr library HDSigDB Human 2021
Set type: gene signatures collected for Huntington's disease research
Resource: https://www.hdinhd.org/

Genes (446):
CA12, GABRA2, NDUFA8, SNAPC5, OAZ1, FKBP1B, MOAP1, LAMP5, PCDH8, ATP6AP2, TMEM45A, SCG3, CNR1, CDC40, PAIP1, RGS4, SPECC1L, THRA, RGS17, PDE10A, KCNAB2, PEG3, MIA3, GUCA1ANB-GUCA1A, NBEA,
PCSK1N, BSN, GPR6, NPAS2, SLC1A1, POLR2K, YWHAH, ACTL6B, PPP1R2B, CALB1, MKRN4P, ARPP19, SLBP, NMNAT2, SNRPN, GABARAPL1, MDH1, DMTN, KCNH2, PFN2, STK26, ME3, TRIM37, NDUFA5, ATP6V1H,
CAMK2B, TTC33, SLC22A17, RBFOX2, RUNDC3A, NETO2, CRYM, SLC12A5, IPCEF1, TMEM158, IARS1, KIFAP3, ATP2B1, TSPYL1, SUMO1, NUDT10, SCN2A, SYN2, PRKCB, TOMM70, GPR137B, LGALS8, DMXL2, EPHB6, ARPP21,
CACNA2D3, RNF6, CALM1, STK24, GNAO1, DCAF6, NDUFB2, CKMT1A, RTN1, TMEM35A, BCL11A, PPP1R1A, RAB2A, BASP1, SNAP25, AKAP11, SYN1, PCP4, GABRB3, LPL, ACTR3B, TSPAN13, PJA2, NOMO1, BLCAP,
BEX4, RASGRP1, ACTR10, TMEM70, MYT1L, BRINP1, MOCS2, NPY1R, NSG2, EVL, TSPAN7, FBXO34, TTC3, EGR3, RGS20, NOMO2, PI4KA, CPE, CYCS, IDS, DPY19L2P2, COPS8, BCL11B, UBE2B, DYNC1I1,
PCMT1, PCDH11X, YWHAB, UBQLN2, NSG1, HINT1, SCN3B, PPP3CB, GUCY1B1, CALM3, CCT2, ARF3, DGKB, CYFIP2, ATP5MG, ATP2B2, SSX2IP, DIRAS2, ITPR1, AKAP12, SV2C, CISD1, PRKAR2B, RPF1, DPY19L2P1,
SLITRK5, SCAMP1, GPM6A, GUCA1A, GAD2, SNX3, KCNJ4, PPP1R16B, PEDS1, RNF111, SYT5, CDK5R1, TMEM14A, SCFD1, TRAPPC3, IDH3A, ATP5PF, DCLK1, PPP1R2P1, FAM20B, DCPH1, COXFA4, FKBP1A, RFK, UQCRFS1P1,
PRNP, GNG7, PLEKHB2, CKMT1B, BEX1, MLLT11, ATP6V1D, NPTX1, OXCT1, OSBPL8, ATP5MJ, CD200, NEFL, ANO3, PFKM, NTRK3, CAMKK2, PSMA1, FGF13, KCNAB1, WDR47, XK, RBFOX1, AMPD2, RAP1GAP,
SYT1, COCH, PRKCG, FKBP1C, STXBP1, PCSK2, PJA1, MAP2K1, METTL9, ISCU, MTHFD1, GNAL, PPP1R7, SORBS2, EFNB3, CHST15, MEIS2, MMD, PLCB1, CDC123, SYBU, DNAJC12, DDN, NSA2, NME1,
B3GALNT1, CDO1, LY6H, ARL3, GUCY1A1, GABBR1, HSPA13, RUNDC3B, NUDT11, GPRASP1, ATP6V1G2, PEDS1-UBE2V1, RAB11FIP2, ATP1A3, HTR2C, UBE2N, H2AZ1, COPS4, BAIAP2, GLS, WASF1, ARHGAP32, BEX2, SLC9A6, SHANK2,
EIF1B, ACTN2, UBE2G1, RALYL, RGS14, DUSP14, EML1, DUSP6, MPPE1, L1CAM, CHMP3, FBXO3, FGF14, ATP1A1, SYNGR3, CASD1, PRMT8, TSPYL6, FKBP3, F12, ARG2, ARHGEF9, CHN1, TSPYL4, MYH10,
PEG10, REEP5, UGP2, CDK5, MN1, LDB2, KIF3C, PENK, TPD52L1, NPTN, CA11, INPP4A, RBBP7, G3BP2, SV2A, SCN3A, PPP1R2, INA, ATXN10, PPP3CA, KL, LZTS1, PDHB, PTPRN2, NECAP1,
DCK, PNMA2, ATP5F1B, HLF, CALY, FKBP11, ADORA2A, DDHD2, RIT2, FOXP1, SIPA1L1, MAPK1, SCG2, RYR2, DKK3, MAN1A1, ATP2A2, FRY, B4GAT1, ITFG1, REEP1, PGRMC1, LPCAT4, GPR88, UCHL3,
ACYP2, TCAF1, EID1, INPP5F, OPA1, HPCA, TAC1, CAMTA1, NDUFB4, NEDD4L, FBLN5, PCLO, ENC1, INPP5A, RIMBP2, SUB1, PDE2A, TBC1D9, ADGRB3, RAP1GAP2, PPP2R5C, GAD1, SH3GL2, NDRG4, HOMER1,
NAP1L3, UBE2NL, YPEL5, GHITM, CAP2, CYRIA, GRM5, RNF103-CHMP3, MBNL2, ASTN1, BTBD8, DSTN, GABARAPL3, SULT4A1, PLPPR4, CACYBP, UQCRHL, PKIA, NDUFB5, PID1, MXRA7, PREPL, MRTFB, DRD2, FOXG1,
KCNIP2, BEX3, NSF, AGAP2, PCDH11Y, PAM, ATP5MGL, DNAJA2, PRKACB, RAPGEF4, SNAP91, TUBB2A, GABRA5, GLRB, PRDX3, SEC23A, LMO3, TPBG, RGS7, FAM162A, ZC3H15, CACNG3, PNMA1, PLK2, FAM3C,
CAMKV, HPRT1, ATP6V1A, SACS, LRRN3, YWHAZ, CDR2, HPCAL4, SNURF, FAM216A, PPP2R2B, NDN, UQCRH, MKRN1, LMO7, PRKAR1A, UBE2K, LRPPRC, NOMO3, GRIA1, AUH, UQCRC2, TAGLN3, DAPK1, SCG5,
TUSC3, ELOC, FAM149A, THY1, HSPH1, DIAPH2, NRGN, NAP1L2, UQCRFS1, ARPC2, ISCA1, GRIA3, DPY19L2, SYNJ1, UCHL1, SMARCA2, DLD, AAK1, ARMCX2, PSD3, STMN2

Set: Genes Down-Regulated In HD Grade 0 Markers In Human Caudate Nucleus (HG-U133A) GSE3790
Study: GSE3790
